Organism: Homo sapiens
Source: Enrichr library LINCS L1000 Chem Pert
Set type: genes differentially expressed after treatment with a drug or compound
Resource: https://clue.io/

Up-regulated or higher (49):
ABCA4, AHNAK, AJAP1, AKR1C1, ANKRA2, ANKRD12, AP3D1, APEH, ARHGAP28, ARHGEF2, ATXN7L1, BBS4, BBS9, BBX, BEX4, BGN, BNC2, CASKIN2, CD81, CD86, CDC42EP4, CLDN7, CLN3, CNR1, CREB1,
DKK3, DSG2, EIF2B3, ELAC2, EP300, EPHA3, FAIM, FGA, GLUD2, GNA11, GPR65, HOXA11, IL1R2, LRP10, MKNK1, PTK2B, RFC2, SLC5A6, SMC1A, STUB1, SYNGR3, TLCD3A, TM9SF3, URI1

Down-regulated or lower (76):
TCP10L3 GATA3 SLC25A13 AKAP13 DLEC1 GALNT10 HOXD10 GAPDH APOOL ADCY9 NPM1 HSPH1 CCL22 GABBR2 BCKDHB NR2E3 CALM1 TAFAZZIN ATXN1 KCNA10 ANK2 KLK13 CTSD DTX2 ALDH7A1
TOX4 H2BC8 FTSJ1 MTCL1 P2RY14 RETREG2 PRB1 PPWD1 P2RY2 IGFBP1 CDK16 AKAP17A AHCYL2 CTBP2 LPCAT4 CCDC30 NSUN6 ANXA7 QKI DKFZP434A062 KRT31 AMELY TEAD3 CALU KCNA2
KRIT1 NOX4 AFF1 YRDC TAOK2 ITGB3BP RBCK1 FUT9 AP1M2 ADD3 ZNF83 MELK LAMA3 DECR2 GATA2 ZNF451 EIF1 H4C4 KLHL20 BECN1 RMC1 KCNK5 ABR INF2 IDH3A
ZNF821

Gene set: CPC004 HEPG2 6H-BRD-A75409952 (wortmannin)-10.0
